# Human CD4+lyphocytes 40 years vs 81 years GSE62373 aging:165

Organism: Homo sapiens
Source: Enrichr library Aging Perturbations from GEO
Set type: genes differentially expressed between older and younger samples
Resource: http://www.ncbi.nlm.nih.gov/geo/

Up-regulated or higher (220):
COX7C, SRP14, RPL13A, CD52, RGCC, RHOG, MT1F, NDUFAF2, CSNK2B, AURKAIP1, COX8A, RN7SL1, COMMD6, RPS15, SH3BGRL3, ANXA5, PLP2, ARHGDIB, RPS2, ISG20, CFL1, DPYSL4, MT2A, TSHZ2, JAML,
RPS28, ENO1, RPLP1, FHIT, FXYD5, GFI1, NOP10, ANP32B, RPL19, MFHAS1, EEF1A1, RAC2, ATP6V1F, ANXA2, COX7A2, RPL11, S100A10, RPL13AP3, CD99, CDC37, RPL38, CERS5, RPL17, COX6C, LDLR,
F2R, RPL18A, MYB, KRTCAP2, RPS20, RPL12, MYL6, MAT2A, RPA2, SQSTM1, NDUFB11, HNRNPA1P10, RPL13AP6, CLIC1, APBB1IP, DCAKD, RNF181, PFDN5, RPL27A, RACK1, TPRG1L, RPL31, HDAC1, RPL35, RPS17,
VASH1, FTL, MRPS6, CXCR4, TMSB4X, NDUFB2, KHSRP, PCBP1, HNRNPUL2, OAZ1, MRPL53, RPL30, TRAV20, MSN, TPT1, ALOX5AP, RPS29, SERF2, ATP5PF, COMTD1, NPC2, PFN1, SOX8, RPL13AP20, F11R,
SLC9D1, RPS26, EPHB6, RPS16, TAGLN2, CETN2, RPL5, NDUFA1, PGAP6, TMEM258, RPL27, CYSTM1, PRDX1, SELL, HINT1, PSMB1, NUDT3, VAMP8, GSTM2, BRI3, YWHAB, SSR4, COX17, HNRNPA1P33, FAU,
CKLF, RPLP2, TMSB10, GAPDH, HLA-DRB1, S100A11, RPS27A, CRIP1, LTA4H, RAB5B, RPS13, RPS15A, RPL21, PRICKLE4, COX4I1, UBAP2L, RABAC1, RPL24, ATP5F1EP2, RPL14, NEDD8, CLEC5A, RPL36AL, ATP5PD, DAD1,
RPS11, TOMM7, RPS12, RPL26, PRKAR1A, TMA7, RPS10, COX6B1, YWHAH, RPS9, RPL35A, CAP1, TUBA1B, RPL18, S100A6, PPIAL4A, PKM, SNHG5, RPS3A, RPS3, ACTG1, MYL12B, NMB, HLA-B, RALA,
PSMB10, EMP3, GSTM1, CD27, RNASEK, RPS6, RPS4X, MARCO, VIM, HLA-G, ACTB, RPL3, NOP53, EZR, GNPDA1, RPS19, ANTXR2, RPS18, SLC75A1, MT1A, RPS25, RPL39, BTG1, PCSK1N, GIMAP4,
TLN1, TMEM256, CYSLTR1, MT1X, RPS26P11, LAMP1, RPS14, H3-3A, RPL4, ZDHHC16, LASP1, IGSF8, TBCA, NDUFB8, MGST3, CBR3, EIF3K, CTSB, RPS27, B2M

Down-regulated or lower (380):
WHAMM, RAPGEF6, AMD1, KMO, RIOK2, LY6E, UBR3, ZNF101, ISG15, SYK, ARB2A, SLC39A8, PCM1, SLC25A36, SSH1, NBL1, IL6ST, MAP3K1, MAIP1, TPM4, PHC3, HOOK1, RADX, IKZF3, SNORD14A,
DENND4A, WDR48, HAPSTR1, PDE4D, MYC, ODC1, MINDY3, SIGLEC10, HELZ2, AIRIM, CPEB4, MS4A7, IL6, UGCG, LIPA, NR4A2, ATOSA, WASHC4, KRT73, PTGER4, ZNF791, VAV1, ZBTB20, DRAM1, LMO2,
ZNF83, TGFBRAP1, PRKCB, OFD1, QPCT, IFI44L, ITGA4, IL4I1, CASP5, STOM, PARP9, LPP, PPIG, USP10, SLC2A6, SEMA4A, IKZF1, SLC15A3, ZC3H12A, IFI6, SNORA32, HCK, IDUA, ERGIC2, YME1L1,
PTPRC, EIF1AY, PDHX, SERPINB2, IDO1, OLIG1, GZMB, CEP350, UBN2, THBS1, PDSS1, RNF138, ZNF165, HSPA1B, DYRK2, S100A9, ZMIZ1, LTBR, PPFIBP2, IER3, REL, RRN3, RNF125, DUS3L, RNF19B,
TMEM154, IFITM3, SPI1, SESTD1, TNFSF13B, XAF1, BCLAF1, HSPH1, NPAT, IFIT1, PSTPIP2, NIPSNAP2, CWC25, NR2C2, SLAMF7, CPVL, RABEP1, ZNF91, TMEM51, SMPDL3A, XYLT1, MARCKS, GPATCH3, RBM7, MPP7,
TSPAN33, FOLR3, NOTCH1, SFMBT2, GZMA, ACOD1, HLA-DQB1, IL1B, PCF11, TP53INP1, MCMBP, RORA, DGKQ, TNFRSF9, TRIM38, RSRC2, LAIR2, BASP1, BTK, MYLIP, UGGT1, SEC24A, IRAK2, H3-3B, GDPD5,
ITPRIPL2, ADAMDEC1, HSPA1A, GAPT, CCL20, DHX38, NKRF, IFIT2, PSMD12, ICOS, FURIN, CCL8, CEP85L, RHOQ, ZEB2, MED1, CEBPD, GALNT4, AQP9, H1-0, ALDH2, CLEC12A, GNA15, PTGDS, HLA-DMB,
JAM3, IFIH1, ABCA1, CTSW, IL1A, NUP160, LAMP3, RNF113A, IFI44, SWAP70, CREBZF, TNFAIP6, TNFSF8, ADA, TTC32, AKR1C3, MAK16, PGAP3, ALCAM, PTGER2, CSNK1G2, CCL3L1, SLC16A6, CYRIA, TNIK,
TRMT10C, TFRC, TSPAN13, CGAS, SYAP1, HES4, SOCS3, KDM5D, PRPF38B, DUSP5, EPB41L3, CD69, USP15, NEU4, CD93, ARL17A, COXFA4L3, GDPD2, ACSL1, ZNF766, MAP3K8, NT5C3A, SPON1, ABCB10, CXorf38,
SDE2, AGPAT4, PLAC8, RBAK, ARAP2, HSH2D, MGAT4A, CREBBP, SIGIRR, LHFPL2, FSCN1, AK3, RRP12, DDX17, DNAJB1, TAOK1, ADM, CBX4, RSAD2, IL13RA1, STAMBPL1, SRFBP1, EIF2AK2, MX2, ID2,
RPS6KB1, ZBTB11, HLA-DPB1, LEMD3, GPR65, SERPINB1, PDCD4, RPS4Y2, EBI3, BCL6, S100A12, G0S2, SUCLG2, CCL2, DDX6, PLEKHG3, AUTS2, IRF8, DNAJB14, KCNA3, NUCB2, TBC1D9, PERP, HNRNPLL, DDIT4,
HIF1A, RAB33B, TLR8, TIPE1, ABCB1, SBNO2, MEF2A, CCNH, GPRIN3, CENPK, WDR73, SERPINA1, ST13, GMCL1, RIN2, ADNP2, PID1, FOSB, CCL22, TENT4A, LRRN3, ARID4B, NRIP3, HLA-C, RAB31,
TMEM176A, SLC46A2, HSPA6, SNORA25, TXK, CLEC2B, C21orf91, CD83, CXCL1, DDX3Y, WASHC2A, CLIC4, CXXC5, CD80, IFIT3, IL18R1, TAF4B, RBM12B, TRIM22, LYN, CST3, MBNL2, RBM33, IRAK3, COMMD2,
RPS4Y1, ZRANB1, MAP2K4, TFB2M, RBM47, PIK3AP1, STAG1, HNRNPL, CREBRF, SMAD7, ADORA2A, SPIN1, PLCL1, SNX25, ADAP1, CCZ1B, OXR1, NAB1, DORIP1, MAP3K5, MTMR6, CA2, GJB2, GOLGA8A, HERC5,
CERS6, TOX2, MX1, ALKBH8, FHIP2A, BAGE5, SPATA13, CLIC3, GPR84, NR1D2, SLC9A8, RNF144B, SLC35A3, PPP1R16B, DNAJC15, RASA2, CCL23, SPTY2D1, BCL3, WDR26, OSBPL8, TBC1D15, B4GALT5, KCNJ2, RIPK2,
EPC1, ADGRG5, FAM117B, CHST15, HERC6

Study: GSE62373
